# GSE174506_0_v_1_ror2_mouse

Organism: Mus musculus (genes given as human orthologs)
Source: Harmonizome dataset RummaGEO Gene Perturbation Signatures
Set type: gene perturbation
Association: gene-gene perturbation associations by differential expression of genes across RNA-seq samples from NCBI GEO
Measurement: gene expression by RNA-seq

2225l basal like tp53 null organoid lineage depleted tumor cells shrna shluc model luciferase control vs 2225l basal like tp53 null organoid lineage depleted tumor cells shrna shror2 model ror2 knockdown (RummaGEO, )

Increased expression (155):
FMN2 FLNC AXL WDR1 SHISA2 KRT17 SLC22A6 HTR1B CHST2 CD151 IGFBP7 PRUNE2 DSTYK DPYSL3 PRR5 BHLHE41 ITGA9 TIMP1 ACTG2 CRLF1 BCAT1 PTPDC1 MAFA SNN PDGFB
LIFR CSF1 AOC3 ESPN GALNT18 EPHB2 SCARB1 VASP MYL9 PRSS23 LAPTM4A SLC25A3 FST SRSF11 FNDC1 SAR1A GLIPR1 MMD LOXL1 CA12 LBH TYRO3 KLHL4 SLC16A3 TRABD2B
PTGS2 HAS2 KIAA2013 MRC1 INHBA EFEMP2 PLEKHO1 MTUS1 SRPX OGDHL ILF3 NCAM1 IL6R ACTA2 JAG1 LMBRD1 AP1S2 LTBP3 CRISPLD2 VCL SLC6A3 GPR176 FGFRL1 HS6ST2 POU6F1
COL5A1 PLXND1 TIA1 MYLK PHLDA3 TPM2 COL15A1 SLC18A1 EVL GLIPR2 COL9A1 CDH6 MYO7A TNS1 PTPRZ1 CNN2 ZBTB47 LOX MMP17 DAZL TATDN3 CACNA1H C1orf105 CYBRD1 POU5F1
TAGLN AK1 RRAGD PAPSS2 LDHB H6PD NID1 CAMK2G BOK FBLN2 TUBA1A CD248 VIM MUC13 PLAUR HUNK SAXO1 SDC3 SEMA7A RFLNA SPPL3 VGLL3 TMSB4X GCNT4 AMPD2
COTL1 KIF1A ITGB3 CSPG4 SOAT1 MAP2K4 KDELR3 PALLD PRRC1 ADAM19 PYGL TMEM165 TMEM147 SERPINE1 TGFB1I1 CKAP4 CHSY3 FHL2 LIMS2 MDK DPP4 ACTA1 YWHAG PTBP2 CSNK1E
CCL21 SLC35A3 FKBP10 ITGA5 SLC2A10

Decreased expression (218):
EFNB2, RTP2, GABRP, SCARA5, BRD3, NFKB1, LMNB2, H2AC4, DUSP16, VTCN1, STAT2, STK10, BLOC1S4, MLXIP, GPRC5A, NCALD, PLXNA1, VAMP5, GRHL1, GALNT10, HP, IRF9, PSMB6, TNRC6C, PLEKHA3,
B2M, IL34, ATP6V0E2, NEK2, KAT2B, SOCS5, PCGF3, ZNF7, C1QTNF6, CRIM1, MARK2, KIAA1217, EPN3, NFKBIA, GLTP, NOB1, ATF5, PSPH, SYBU, C18orf54, WFDC12, SPP1, LMNA, MTNR1B, SIPA1L3,
MMS22L, ROR2, RBPJ, SLC3A2, MED13L, CFH, H3C13, EYA2, PRLR, TFDP1, CTH, SMC3, PMM1, PIK3R1, SGCB, CREBL2, EPB41L1, EIF4B, JUN, OXTR, ZNF394, SPON1, CSGALNACT1, PLCB4, FGD3,
GOSR2, SUPT20H, TFCP2L1, POLR3H, RACGAP1, DNAH14, PLA1A, RIPOR3, NR3C2, BUB1B, E2F8, TMTC2, IFT54, THSD4, DCLK1, KIT, BST1, NADSYN1, CFAP47, NCAPD2, RYK, ANK3, SLC29A3, DAP, TIMP2,
SOX9, SDC4, NT5E, ACAP1, CISD3, FANCD2, AHCYL1, ESYT3, H3-3B, OCLN, BUB3, SSNA1, CCNF, TXNDC15, MMP13, KIF3B, POSTN, ADAM17, ATP6AP2, TINAGL1, KLHDC7A, SPART, KCNAB2, H3C1, STON1,
MEGF10, ASRGL1, ELOVL6, SKI, NUP210, GRB10, BRIP1, COL8A1, LPL, ERICH3, LETMD1, EDAR, KEAP1, RHNO1, ANPEP, SYNPO, SLPI, LGR4, AREG, GPAM, FZD1, ESPL1, INHBB, CYP2F1, CRELD2,
OSBPL9, OSBPL3, CFL1, EPHA1, GNE, MFSD6, SH3RF1, PPP6R1, CDAN1, PPP3R1, PKIA, GNAO1, DLAT, PHOX2B, KIF20A, SORBS2, DKK3, FN1, ANGPTL6, CBLB, MMP2, ITGBL1, WFDC2, MMP15, SLC1A5,
SEMA3A, ZP1, CERCAM, MTSS1, MMP19, DCN, CXCL17, BCL2L1, MGAT5, KRT23, GATAD2A, GM2A, GLIS3, TNFRSF11B, CDC25B, NFE2L2, COL3A1, ERBB3, GREB1, MYBL2, SEC14L5, AP1S3, KANK4, PMEPA1, ZBTB37,
NEK6, MYOF, ZFHX2, THRSP, GREM1, DENND5A, GADD45B, SERTAD2, ENPP1, RGL1, FOXO3, BARX2, KIF14, CDON, JDP2, CACNB3, PALMD, TMX1

Study: GSE174506
Link: https://rummageo.com/term-search?q=GSE174506
